# CPC007 A375 24H-ncgc00183371-01-10.0

Organism: Homo sapiens
Source: Enrichr library LINCS L1000 Chem Pert
Set type: genes differentially expressed after treatment with a drug or compound
Resource: https://clue.io/

Up-regulated or higher (197):
COLQ, MPC2, CCL25, GUCY1B1, AKR1B1, ASRGL1, MARS1, PLCE1, B9D2, BZW1, ATXN2L, CDH6, KIF5C, STIMATE, ZNF273, AKT1, HNRNPAB, CBX3, ACVR1, LAMB4, ARSD, CALU, ABCA5, CASP5, IFT74,
BIRC2, ATRX, PTK2B, ARHGAP19, ABR, CALM3, GABRA3, FLJ42627, CCKBR, PRY, ITIH4, CPD, PAX4, PATJ, PAGR1, ATP2A3, ARL4A, ADAMTS7, CLEC4A, CTBP2, ALDH3A2, DKK3, ACAA2, CA3, PNMA2,
CYSLTR2, CNMD, KCNF1, OGFRL1, BTD, KAT7, ABI2, CRELD2, HLF, MAPRE3, APOE, CD300A, CD44, SMC1A, TAFAZZIN, ENC1, EIF5B, UBQLN2, DCAF11, AP2S1, CDC42EP1, KIR2DS5, EHD1, CORIN, NR0B2,
ABCA4, GRN, CEP76, KCNN4, AQP1, CEP83, ATP2B4, ABCA6, DTNA, GPR22, AKAP13, ARHGEF3, FOXN3, DLEC1, MPIG6B, NKAPD1, RELB, PTPN12, VWA7, FOXRED2, ADCY2, CLDN7, INF2, IL16, JPT2,
FUBP1, DAP, FOXC2, ITGB5, GTF2H3, CERS4, PRPF18, GUCY1B2, ISYNA1, HEMK1, APBB3, NOSIP, CCND1, UTP14A, ARHGAP35, MAGOHB, MGRN1, CLN8, ZNF148, TANK, ACTL7A, PLS1, ASAP2, LDAH, COPZ1,
ATP6V1F, ARHGAP22, CDH17, HNF4G, ITPR1, REG1CP, STXBP1, FOXL1, MPZL1, COLGALT2, KHDRBS3, APOF, ARMC1, APOC1, BTBD3, CHMP4A, NUDT21, APC2, HLA-F-AS1, ADAM28, DTX2, TBC1D9B, UBE2C, TGFB2, CDKN2D,
GHR, SLC27A3, HAVCR1, SLC5A6, CCR9, CAP2, CXCR3, DST, TCERG1, PPFIBP2, ELAVL2, NR1H2, BAP1, DHX9, AASS, NRG1, GAPDH, RAP1GAP, H2BC8, CCDC177, ATP2C1, ABCC6, ALDH4A1, GUF1, CCDC144A,
KCNK5, ELAC2, MVB12B, SCRN1, ATP2B3, TLCD3A, GJB3, ALG12, ABI3BP, HOMER2, APOO, KLHL26, LDB1, NR0B1, CLEC4M, ADSL, NPHP4, DDB2, GNL3L, ERAL1, ERO1A, RECK

Down-regulated or lower (140):
- AAGAB (alpha and gamma adaptin binding protein)
- ACAD8 (acyl-CoA dehydrogenase family member 8)
- ACOT13 (acyl-CoA thioesterase 13)
- ACTR5 (actin related protein 5)
- ADD3 (adducin 3)
- ADGRB3 (adhesion G protein-coupled receptor B3)
- ADGRE5 (adhesion G protein-coupled receptor E5)
- ADO (2-aminoethanethiol dioxygenase)
- ANKRD12 (ankyrin repeat domain 12)
- APAF1 (apoptotic peptidase activating factor 1)
- APOA1 (apolipoprotein A1)
- ARHGEF10 (Rho guanine nucleotide exchange factor 10)
- ARHGEF40 (Rho guanine nucleotide exchange factor 40)
- ARID1A (AT-rich interaction domain 1A)
- ASB1 (ankyrin repeat and SOCS box containing 1)
- ATF7IP (activating transcription factor 7 interacting protein)
- ATP5MJ (ATP synthase membrane subunit j)
- ATP5PB (ATP synthase peripheral stalk-membrane subunit b)
- ATP6V0C (ATPase H+ transporting V0 subunit c)
- ATP6V0E1 (ATPase H+ transporting V0 subunit e1)
- ATP8B2 (ATPase phospholipid transporting 8B2)
- BAD (BCL2 associated agonist of cell death)
- BEND5 (BEN domain containing 5)
- BIRC3 (baculoviral IAP repeat containing 3)
- BRIX1 (biogenesis of ribosomes BRX1)
- BTN3A1 (butyrophilin subfamily 3 member A1)
- C2CD2 (C2 calcium dependent domain containing 2)
- CACNA1I (calcium voltage-gated channel subunit alpha1 I)
- CACNA2D1 (calcium voltage-gated channel auxiliary subunit alpha2delta 1)
- CADM4 (cell adhesion molecule 4)
- CALCOCO1 (calcium binding and coiled-coil domain 1)
- CALR (calreticulin)
- CASKIN2 (CASK interacting protein 2)
- CASP10 (caspase 10)
- CCL22 (C-C motif chemokine ligand 22)
- CCZ1 (CCZ1 vacuolar protein trafficking and biogenesis associated)
- CD69 (CD69 molecule)
- CD81 (CD81 molecule)
- CD84 (CD84 molecule)
- CD86 (CD86 molecule)
- CDC42BPA (CDC42 binding protein kinase alpha)
- CDK10 (cyclin dependent kinase 10)
- CDKL5 (cyclin dependent kinase like 5)
- CEP57 (centrosomal protein 57)
- CHL1 (cell adhesion molecule L1 like)
- CLIC3 (CLIC family member 3)
- CLN3 (CLN3 lysosomal/endosomal transmembrane protein, battenin)
- CNIH1 (cornichon family member 1)
- CNOT6 (CCR4-NOT transcription complex subunit 6)
- CNTLN (centlein)
- COL4A6 (collagen type IV alpha 6 chain)
- COL5A1 (collagen type V alpha 1 chain)
- COMT (catechol-O-methyltransferase)
- CRB1 (crumbs cell polarity complex component 1)
- CRIPT (CXXC repeat containing interactor of PDZ3 domain)
- CYP1A1 (cytochrome P450 family 1 subfamily A member 1)
- CYP2D6 (cytochrome P450 family 2 subfamily D member 6 (gene/pseudogene))
- DAXX (death domain associated protein)
- DLD (dihydrolipoamide dehydrogenase)
- DLX4 (distal-less homeobox 4)
- DNAJB9 (DnaJ heat shock protein family (Hsp40) member B9)
- DSN1 (DSN1 component of MIS12 kinetochore complex)
- EAF2 (ELL associated factor 2)
- EBLN2 (endogenous Bornavirus like nucleoprotein 2)
- EBP (EBP cholestenol delta-isomerase)
- ECEL1 (endothelin converting enzyme like 1)
- EGFR (epidermal growth factor receptor)
- EID1 (EP300 interacting inhibitor of differentiation 1)
- ELMO1 (engulfment and cell motility 1)
- ENOPH1 (enolase-phosphatase 1)
- EP300 (EP300 lysine acetyltransferase)
- ERLIN1 (ER lipid raft associated 1)
- ETF1 (eukaryotic translation termination factor 1)
- FAM215A (family with sequence similarity 215 member A)
- FAM50A (family with sequence similarity 50 member A)
- FAM53B (family with sequence similarity 53 member B)
- FERMT2 (FERM domain containing kindlin 2)
- FGF18 (fibroblast growth factor 18)
- FKBP1A (FKBP prolyl isomerase 1A)
- FOXO3 (forkhead box O3)
- G6PC2 (glucose-6-phosphatase catalytic subunit 2)
- GFI1B (growth factor independent 1B transcriptional repressor)
- GPATCH3 (G-patch domain containing 3)
- GPLD1 (glycosylphosphatidylinositol specific phospholipase D1)
- GPR25 (G protein-coupled receptor 25)
- GTF2A1 (general transcription factor IIA subunit 1)
- GYG2 (glycogenin 2)
- H2AC8 (H2A clustered histone 8)
- H2AZ2 (H2A.Z variant histone 2)
- H2BC5 (H2B clustered histone 5)
- HFE (homeostatic iron regulator)
- HLA-DRB6 (major histocompatibility complex, class II, DR beta 6 (pseudogene))
- HOXB8 (homeobox B8)
- HROB (homologous recombination factor with OB-fold)
- IKBKE (inhibitor of nuclear factor kappa B kinase subunit epsilon)
- ITGB5 (integrin subunit beta 5)
- KCNN2 (potassium calcium-activated channel subfamily N member 2)
- KDSR (3-ketodihydrosphingosine reductase)
- KIFBP (kinesin family binding protein)
- LSR (lipolysis stimulated lipoprotein receptor)
- MELK (maternal embryonic leucine zipper kinase)
- MROH9 (maestro heat like repeat family member 9)
- MTA1 (metastasis associated 1)
- MYO1F (myosin IF)
- NFIB (nuclear factor I B)
- NFKBIA (NFKB inhibitor alpha)
- NPRL3 (NPR3 like, GATOR1 complex subunit)
- NRXN2 (neurexin 2)
- OXCT1 (3-oxoacid CoA-transferase 1)
- PCM1 (pericentriolar material 1)
- PEBP1 (phosphatidylethanolamine binding protein 1)
- PIK3R3 (phosphoinositide-3-kinase regulatory subunit 3)
- POLG2 (DNA polymerase gamma 2, accessory subunit)
- POU4F3 (POU class 4 homeobox 3)
- PPIG (peptidylprolyl isomerase G)
- PPP1R15A (protein phosphatase 1 regulatory subunit 15A)
- PRSS23 (serine protease 23)
- PRUNE1 (prune exopolyphosphatase 1)
- PSMB10 (proteasome 20S subunit beta 10)
- RAB5A (RAB5A, member RAS oncogene family)
- RADX (RPA1 related single stranded DNA binding protein, X-linked)
- RETREG2 (reticulophagy regulator family member 2)
- RPAP1 (RNA polymerase II associated protein 1)
- RPL23AP7 (ribosomal protein L23a pseudogene 7)
- RPN1 (ribophorin I)
- SBSPON (somatomedin B and thrombospondin type 1 domain containing)
- STAT5B (signal transducer and activator of transcription 5B)
- SYNRG (synergin gamma)
- TBC1D9 (TBC1 domain family member 9)
- TFDP1 (transcription factor Dp-1)
- TIMM17B (translocase of inner mitochondrial membrane 17B)
- TMEM97 (transmembrane protein 97)
- TNFRSF4 (TNF receptor superfamily member 4)
- TOP2A (DNA topoisomerase II alpha)
- WASF3 (WASP family member 3)
- ZC2HC1C (zinc finger C2HC-type containing 1C)
- ZNF783 (zinc finger protein 783)
- ZNF79 (zinc finger protein 79)
- ZNHIT2 (zinc finger HIT-type containing 2)
- ZNHIT6 (zinc finger HIT-type containing 6)
